Organism: Homo sapiens
Source: Harmonizome dataset Tahoe Therapeutics Tahoe 100M Perturbation Atlas
Set type: drug perturbation
Association: gene-drug perturbation associations by differential expression of gene following drug perturbation
Measurement: gene expression by RNA-seq

Increased expression (100):
- ERRFI1 (ERBB receptor feedback inhibitor 1)
- TXNRD1 (thioredoxin reductase 1)
- GAPDH (glyceraldehyde-3-phosphate dehydrogenase)
- AKAP12 (A-kinase anchoring protein 12)
- AHNAK (AHNAK nucleoprotein)
- TM4SF1 (transmembrane 4 L six family member 1)
- HSP90AB1 (heat shock protein 90 alpha family class B member 1)
- BNIP3L (BCL2 interacting protein 3 like)
- TFPI2 (tissue factor pathway inhibitor 2)
- HSPA5 (heat shock protein family A (Hsp70) member 5)
- NPM1 (nucleophosmin 1)
- CSDE1 (cold shock domain containing E1)
- TPI1 (triosephosphate isomerase 1)
- SLC2A3 (solute carrier family 2 member 3)
- PGK1 (phosphoglycerate kinase 1)
- PRKDC (protein kinase, DNA-activated, catalytic subunit)
- ACTG1 (actin gamma 1)
- ENO1 (enolase 1)
- YBX3 (Y-box binding protein 3)
- YWHAE (tyrosine 3-monooxygenase/tryptophan 5-monooxygenase activation protein epsilon)
- PDE4D (phosphodiesterase 4D)
- NAMPT (nicotinamide phosphoribosyltransferase)
- KCNQ5 (potassium voltage-gated channel subfamily Q member 5)
- UBR5 (ubiquitin protein ligase E3 component n-recognin 5)
- YWHAZ (tyrosine 3-monooxygenase/tryptophan 5-monooxygenase activation protein zeta)
- DST (dystonin)
- XPO1 (exportin 1)
- RPS3 (ribosomal protein S3)
- KDM3A (lysine demethylase 3A)
- CLTC (clathrin heavy chain)
- SPTBN1 (spectrin beta, non-erythrocytic 1)
- CAPRIN2 (caprin family member 2)
- ITGB1 (integrin subunit beta 1)
- OGA (O-GlcNAcase)
- EML4 (EMAP like 4)
- CCND2 (cyclin D2)
- HELZ (helicase with zinc finger)
- STC1 (stanniocalcin 1)
- RAD21 (RAD21 cohesin complex component)
- DYNC1H1 (dynein cytoplasmic 1 heavy chain 1)
- KRT18 (keratin 18)
- TPM3 (tropomyosin 3)
- SMAD3 (SMAD family member 3)
- KLF6 (KLF transcription factor 6)
- ARHGAP5 (Rho GTPase activating protein 5)
- PRELID2 (PRELI domain containing 2)
- PTPN1 (protein tyrosine phosphatase non-receptor type 1)
- MMP12 (matrix metallopeptidase 12)
- PTGES3 (prostaglandin E synthase 3)
- SF3B1 (splicing factor 3b subunit 1)
- RSL1D1 (ribosomal L1 domain containing 1)
- CRIM1 (cysteine rich transmembrane BMP regulator 1)
- PTPN11 (protein tyrosine phosphatase non-receptor type 11)
- PABPC1 (poly(A) binding protein cytoplasmic 1)
- PCNX1 (pecanex 1)
- NR6A1 (nuclear receptor subfamily 6 group A member 1)
- BZW1 (basic leucine zipper and W2 domains 1)
- KDM7A (lysine demethylase 7A)
- ZNF217 (zinc finger protein 217)
- SERINC1 (serine incorporator 1)
- PJA2 (praja ring finger ubiquitin ligase 2)
- RPL4 (ribosomal protein L4)
- LDHA (lactate dehydrogenase A)
- SLC25A36 (solute carrier family 25 member 36)
- TMEM41B (transmembrane protein 41B)
- FGD6 (FYVE, RhoGEF and PH domain containing 6)
- HSPA8 (heat shock protein family A (Hsp70) member 8)
- SERBP1 (SERPINE1 mRNA binding protein 1)
- HNRNPH1 (heterogeneous nuclear ribonucleoprotein H1)
- CDCP1 (CUB domain containing protein 1)
- BRWD3 (bromodomain and WD repeat domain containing 3)
- SYNE2 (spectrin repeat containing nuclear envelope protein 2)
- ANKRD36 (ankyrin repeat domain 36)
- CAVIN1 (caveolae associated protein 1)
- MT1X (metallothionein 1X)
- EPAS1 (endothelial PAS domain protein 1)
- EZH1 (enhancer of zeste 1 polycomb repressive complex 2 subunit)
- SUN1 (Sad1 and UNC84 domain containing 1)
- CALM2 (calmodulin 2)
- XRCC6 (X-ray repair cross complementing 6)
- BIRC2 (baculoviral IAP repeat containing 2)
- MYOF (myoferlin)
- CTTN (cortactin)
- GNAI3 (G protein subunit alpha i3)
- CHD1L (chromodomain helicase DNA binding protein 1 like)
- MACROD2 (mono-ADP ribosylhydrolase 2)
- ITGA6 (integrin subunit alpha 6)
- ANP32A (acidic nuclear phosphoprotein 32 family member A)
- UBE2V1 (ubiquitin conjugating enzyme E2 V1)
- PHF20 (PHD finger protein 20)
- DCBLD2 (discoidin, CUB and LCCL domain containing 2)
- SRFBP1 (serum response factor binding protein 1)
- RPS2 (ribosomal protein S2)
- PDIA4 (protein disulfide isomerase family A member 4)
- ITGA2 (integrin subunit alpha 2)
- SINHCAF (SIN3-HDAC complex associated factor)
- FAM199X (family with sequence similarity 199, X-linked)
- PALS1 (protein associated with LIN7 1, MAGUK p55 family member)
- MIB1 (MIB E3 ubiquitin protein ligase 1)
- EFR3A (EFR3 homolog A)

Decreased expression (100):
- MCL1 (MCL1 apoptosis regulator, BCL2 family member)
- TMSB10 (thymosin beta 10)
- EGR1 (early growth response 1)
- HERC4 (HECT and RLD domain containing E3 ubiquitin protein ligase 4)
- RAB7A (RAB7A, member RAS oncogene family)
- THSD4 (thrombospondin type 1 domain containing 4)
- SCD (stearoyl-CoA desaturase)
- ZCCHC7 (zinc finger CCHC-type containing 7)
- RPL37 (ribosomal protein L37)
- FBXO11 (F-box protein 11)
- POLR2A (RNA polymerase II subunit A)
- LOC102724023 (glutamine amidotransferase class 1 domain containing 3B)
- OSMR (oncostatin M receptor)
- RPS27 (ribosomal protein S27)
- IGF1R (insulin like growth factor 1 receptor)
- RPLP1 (ribosomal protein lateral stalk subunit P1)
- SFPQ (splicing factor proline and glutamine rich)
- MTHFD1L (methylenetetrahydrofolate dehydrogenase (NADP+ dependent) 1 like)
- EEF2 (eukaryotic translation elongation factor 2)
- AFF3 (ALF transcription elongation factor 3)
- PCBP2 (poly(rC) binding protein 2)
- ASH1L (ASH1 like histone lysine methyltransferase)
- RPS19 (ribosomal protein S19)
- PTK2 (protein tyrosine kinase 2)
- BIRC6 (baculoviral IAP repeat containing 6)
- CSGALNACT1 (chondroitin sulfate N-acetylgalactosaminyltransferase 1)
- HLA-B (major histocompatibility complex, class I, B)
- NABP1 (nucleic acid binding protein 1)
- KTN1 (kinectin 1)
- DOCK5 (dedicator of cytokinesis 5)
- AGO3 (argonaute RISC catalytic component 3)
- POTEF (POTE ankyrin domain family member F)
- PTPN12 (protein tyrosine phosphatase non-receptor type 12)
- RPS6 (ribosomal protein S6)
- RTN4 (reticulon 4)
- IGF2 (insulin like growth factor 2)
- PDE10A (phosphodiesterase 10A)
- BMPR2 (bone morphogenetic protein receptor type 2)
- AGAP1 (ArfGAP with GTPase domain, ankyrin repeat and PH domain 1)
- HIVEP2 (HIVEP zinc finger 2)
- SPRED2 (sprouty related EVH1 domain containing 2)
- GNB1 (G protein subunit beta 1)
- GBE1 (1,4-alpha-glucan branching enzyme 1)
- TAPBP (TAP binding protein)
- EIF4G3 (eukaryotic translation initiation factor 4 gamma 3)
- CNOT4 (CCR4-NOT transcription complex subunit 4)
- WNT2B (Wnt family member 2B)
- PTMS (parathymosin)
- ANKRD11 (ankyrin repeat domain 11)
- NHS (NHS actin remodeling regulator)
- HELZ2 (helicase with zinc finger 2)
- KMT2D (lysine methyltransferase 2D)
- BRD2 (bromodomain containing 2)
- ZFAND3 (zinc finger AN1-type containing 3)
- PARP14 (poly(ADP-ribose) polymerase family member 14)
- KDM2A (lysine demethylase 2A)
- RBM25 (RNA binding motif protein 25)
- EXT1 (exostosin glycosyltransferase 1)
- RPS29 (ribosomal protein S29)
- ACTN1 (actinin alpha 1)
- ZSWIM6 (zinc finger SWIM-type containing 6)
- PAFAH1B1 (platelet activating factor acetylhydrolase 1b regulatory subunit 1)
- RSF1 (remodeling and spacing factor 1)
- PMEPA1 (prostate transmembrane protein, androgen induced 1)
- IGF2BP3 (insulin like growth factor 2 mRNA binding protein 3)
- PFN1 (profilin 1)
- ZNF644 (zinc finger protein 644)
- BSG (basigin (Ok blood group))
- MEF2D (myocyte enhancer factor 2D)
- RAB10 (RAB10, member RAS oncogene family)
- KHDRBS1 (KH RNA binding domain containing, signal transduction associated 1)
- PNPT1 (polyribonucleotide nucleotidyltransferase 1)
- LUC7L3 (LUC7 like 3 pre-mRNA splicing factor)
- HLA-A (major histocompatibility complex, class I, A)
- BRD4 (bromodomain containing 4)
- KDM6B (lysine demethylase 6B)
- SLC38A2 (solute carrier family 38 member 2)
- SRSF11 (serine and arginine rich splicing factor 11)
- YAP1 (Yes1 associated transcriptional regulator)
- AGRN (agrin)
- PTMA (prothymosin alpha)
- FNDC3B (fibronectin type III domain containing 3B)
- RPS21 (ribosomal protein S21)
- AP1S3 (adaptor related protein complex 1 subunit sigma 3)
- MYADM (myeloid associated differentiation marker)
- SLC9A1 (solute carrier family 9 member A1)
- ZNF609 (zinc finger protein 609)
- IFI6 (interferon alpha inducible protein 6)
- HNRNPC (heterogeneous nuclear ribonucleoprotein C)
- HSPA9 (heat shock protein family A (Hsp70) member 9)
- RPL37A (ribosomal protein L37a)
- ASXL2 (ASXL transcriptional regulator 2)
- SHC1 (SHC adaptor protein 1)
- PDLIM5 (PDZ and LIM domain 5)
- RNF213 (ring finger protein 213)
- NFE2L2 (NFE2 like bZIP transcription factor 2)
- SEMA3C (semaphorin 3C)
- TNRC18 (trinucleotide repeat containing 18)
- RPL28 (ribosomal protein L28)
- KPNA4 (karyopherin subunit alpha 4)

Set: Pyridoxine_NCI-H23
Pyridoxine perturbation in NCI-H23 cell line (Tahoe Therapeutics)
